Genes Changed In The Astrocytes Of zQ175 KI Mice Vs WT At 12 Month Old GSE124846
Homo sapiens, Enrichr library HDSigDB Human 2021

Study: GSE124846
Set type: gene signatures collected for Huntington's disease research
Resource: https://www.hdinhd.org/

Genes (1774):
TASL, ADGRA3, FHIP2B, NFE2L3, PFN4, LZTS3, TSPAN3, NEURL3, PGM5, WAS, NHLRC2, CNTN5, MBLAC2, CMAHP, FOXP1, AKAP9, NGEF, EPB41L1, DGKB, CALN1, RAB40C, AP1S1, H3C13, TMEM163, SLC16A6,
HMGA1, SLC45A3, TGFA, FAN1, WASHC2C, SRXN1, PPTC7, SOWAHA, IL20RA, LGI4, SOCS4, RAB40A, DUSP15, ICOSLG, LDLRAD3, GPR101, CXCR3, GNPTG, PCDHGB6, OLIG1, ARHGAP30, FMO1, ZNF180, CBFA2T3, TMEM131L,
MUC13, ZBTB8A, MS4A4A, DLG4, LLPH, SNRNP48, DIPK2A, HSPH1, DRD1, TLR7, FRRS1L, MADD, MIAT, NACAD, RPPH1, RASIP1, MAN2B1, HS3ST2, ANLN, RBM25, CYLD, WDR54, ITGA9, MAP3K3, CLSPN,
ANKH, ARPP19, CDK17, SPNS2, MARCHF4, MAPK4, MEI4, IER5L, GDI1, TXNDC16, R3HDM4, FZD3, RASGRP1, MYCLP1, KLHL34, STMN2, FSTL5, UBQLN4, SCUBE3, ITGAX, KAT2B, FGF3, KBTBD11, CRYBG3, NDST3,
WASHC5, ABI1, IFIH1, ARSA, SLC4A11, GPR63, CYP2J2, ADCY3, BCAS1, RPL22, AUTS2, TMEM209, TRIL, SCN4B, KDM4B, CHCHD4, STARD4, HPCAL4, HTR4, SPATA13, LHFPL2, EGR1, IMPDH1, KPNA2, SLITRK6,
FKBP5, RNF112, HLF, GDAP1L1, SLC24A2, AGAP3, COMTD1, DPYD, PTPN5, NUS1, SBSN, C2CD2L, LAT, CYP4F2, ACAA1, SOX11, SYP, CRYBG1, RIF1, NIBAN2, SEC14L1, EN2, DYNLL1, PLA2G4A, GALNT10,
MARCHF8, ARHGEF6, BSCL2, N4BP2, CD200R1L, RBCK1, RHPN2P1, COCH, NEK7, KIAA1549L, XCR1, DLGAP3, ABCB8, IMPG1, SESTD1, FUCA2, GRID1, ATF6, ABCC3, MTHFS, FKBP14, UPF2, GRIA3, PIK3C2A, TMPRSS5,
MILR1, BRCA1, RMND5A, FGD4, FKBP1B, RAP1GAP, RDX, NPAT, PDYN, IDE, NEO1, ARG2, SEC14L3, GAREM1, ZNF217, CAMK2A, FRMPD2B, GCOM1, SLC24A5, TRHR, MAFF, RADIL, NOPCHAP1, EMILIN2, SPOCK3,
BAZ2B, CD5, POLR2A, AIF1L, TSLIG3A, NKX2-8, CHAF1A, CDKL5, FGD2, PTPN3, KALRN, CBX4, OSBPL8, NIN, DDX24, TPD52L1, FMNL1, IFNGR2, LUZP2, TMC6, DMTN, TAMALIN, PLXDC1, CHST15, CARM1,
SMOC1, ADAR, POGLUT3, AURKB, DCDC2, CD3G, MR1, ERF, HVCN1, PCBP3, CYP2A6, PMEPA1, ACAA2, ATL3, ZNF804A, CPQ, ACTR3B, DSP, CTXN2, KCNIP2, ITGB8, PCDH11Y, NEU1, TWNK, FST,
NEUROD2, LRRC7, HIPK4, ITIH5, SNN, COPG1, HPCA, MCHR1, DCLK3, ANKRD33B, FIBCD1, LONRF1, SELENOO, TMC3, ZFYVE28, ZC3H12D, RHPN2, CDK5R1, RGL2, NFYA, TTC9, GPR83, TRIM46, SYTL5, PTP4A1,
GPR88, ARHGAP27, CDK19, PDXK, GRIN1, PPP1R13B, UNC13C, KCND2, CHTF8, SEZ6, CEP126, FHIP1B, CDHR1, LETM2, PCSK2, CD4, SEPTIN5, CD200R1, SLIT3, CCDC91, CAPN3, AJAP1, MGAT4B, SYNGAP1, TSPOAP1,
KDM7A, TOR3A, PRKAR2B, GNG7, CTNNA3, LGMN, SLFN13, HRAS, CYP4F12, PCDHB4, ABLIM2, DNAAF9, ZNF880, TAF2, PLXND1, CHGB, PPP1R1A, ANAPC5, HTR2C, PDE1A, KLHL24, TM9SF3, REEP1, UNC13B, LRRK2,
EFCC1, CAPNS2, PCDH9, CACNG2, CYP27A1, HOOK3, STK32C, RIMS1, CLEC4A, SPART, SYT12, SELENOI, PLCXD1, ARHGDIB, ETNPPL, UGP2, ANKRD35, SIK1, EPOP, MX1, HRH3, PWWP2A, LYST, SEMA4D, CYTH4,
SPIN1, MBOAT1, RBM11, ROBO4, KCNB1, MPDZ, MITF, SRGN, SIRT2, ANXA8L1, EPYC, SCARB2, CACNB1, CPNE5, NTRK3, RBFOX3, RCOR3, TNFRSF13C, RPUSD1, PMM2, ATXN1, GAL3ST3, KIF1A, ZNF318, MCM3AP,
GNG11, CCDC141, PPP6R1, P4HA3, SLC12A2, ARSB, GIMAP4, SOWAHB, DIRAS2, CA8, PLXDC2, NRXN3, CHRNA4, HOXC5, COPA, PLIN3, CLEC2D, CALM2, RANBP2, PER2, RAB15, GMPR, PTX3, MYT1L, VAT1,
HMGCR, TRPM7, PCM1, CACNA2D3, COBL, CEP97, HADH, KDM3A, HTT, SACK1D, OTUD7A, GUCY2F, ATP2B1, KNDC1, ITGA4, TRBC1, ACVRL1, CLDN14, WSCD2, NCAPH, PPP3CA, RNF157, MARCKSL1, ITPR1, KLK8,
NDRG4, GCA, BRINP1, CNIH3, TRAF1, RNF31, SPATA2L, SMARCD1, RNF150, WDFY4, HIP1R, PPP1R7, LMX1B, B3GNT2, BUB1B-PAK6, PLK4, PDPK1, ACKR2, IFIT2, SYT2, JPH3, HPS4, KCNH1, DOC2B, KIAA0753,
LPAR1, GHITM, S100PBP, EID1, SMPD3, FFAR3, CUX2, CNNM3, MRTFA, FCRL2, ERICH3, F13A1, HBB, TAGLN3, DENND5A, PPP1R2, EPS15, RYR1, AGO4, KCNH3, SMURF1, TACC1, CDC42EP3, PCDH7, MAP3K10,
CDR2L, NREP, STK32A, BAZ1A, CALM1, TRIM36, KLRC4, DENND4C, AGAP2, PJA2, INSYN2B, SEMA5A, RPS6KA5, CTTNBP2, TRIM37, PLA2G5, SSTR5, TDRP, CRISPLD2, FRMPD2, CCL4L1, PPP1R1B, ZSCAN26, SLC39A12, NETO1,
KIAA0232, CAMSAP1, BAG5, SKAP1, ENOX1, NEURL1, IL18R1, HTR1B, SOX8, CAMK2N1, RAB31, ZDHHC20, RASAL3, EFCAB14, SLC24A4, TLNRD1, C1QC, MYCL, CORO1C, PITPNM2, MYO1B, ZNFX1, TOPBP1, NPAS2, ZNF385B,
SYT14, RYR2, GM2A, GRM4, DPH5, GIT1, GREB1L, PROZ, MYO5C, SEPTIN9, KRT9, CARD19, CTPS2, ORMDL1, LST1, POU3F1, ARRDC1, H1-2, CDKN1C, AQP4, CA14, H3C15, GSK3B, LPCAT4, KCNK2,
PTER, ASH2L, IDO1, EML5, RNF6, XRCC3, TBX18, ZEB2, GMEB1, ASAH2, LANCL2, ARID5B, DGKI, USP41P, TRANK1, RNF43, DOCK2, TBC1D30, KIT, TREML2, ADGRL1, LAMP1, RBP4, RGS8, MS4A4E,
PI4K2A, ABL2, WSB2, GTF2A1, RAB40B, FAM78A, CDH8, MNDA, CDH4, SUB1, CD19, USP53, GNG3, TRAIP, LAMP5, AREL1, NR4A3, OGFRL1, ARHGAP23, DYM, EXPH5, P2RY10, ARMCX5-GPRASP2, LRRN2, GCNT7,
SSBP4, PCDHB15, RNF20, MYD88, SYNPO2, NSG1, ROCK2, JUNB, TTL, SHROOM1, SNTB2, CMPK2, CASKIN2, NKG7, PROB1, KIF11, JAKMIP1, ZNF878, RGS4, CNTN4, GPR26, GRM1, TTLL11, TOMM20, NPHP4,
KDM1B, CTSK, TMEM278, PEX1, RHBDL3, EYA4, AXDND1, KCNA5, AKAP5, PDCD4, SRA1, PNMA8B, BFSP2, KLHDC8B, MAGI1, RXRG, PPP1R21, CSRNP1, RAB28, SERINC5, HOXC4, GALNT16, KCTD17, HCN2, TDRD7,
PML, DDAH2, CA12, LY6D, ARL4D, THRSP, H2BC5, DIP2A, MINDY3, PCDH20, MYO1C, SKAP2, CDCA2, ANO2, PHF24, SLC4A2, VWA7, PTCH2, TRIM9, SYT6, SCAMP2, NEDD4L, SCEL, KCNIP3, PRPS2,
PCDH15, KCNH5, SREBF1, OR2Y1, CMYA5, ST8SIA3, ZBTB18, CAMK4, MAN1C1, SCRN1, ABCG2, NPC1, MSMO1, SMG5, ZBTB21, BCL7A, ST3GAL5, SLC25A25, HLX, CSMD1, PPP4R4, SORCS2, KLHL5, SFMBT2, COL9A3,
SCN2B, SERPINA9, RPS6KA2, EDEM2, CNTNAP3B, SLC35A5, KLRC1, SEMA7A, GGA3, BRWD1, NAB2, PLCB1, ADGRG1, RASGEF1C, SDR39U1, CACNA1C, TPST1, GPR6, ANXA8, PFKP, SUCLG2, LRRTM3, CAMK1D, AMZ1, H2BC8,
NBEA, LYNX1, PEDS1, CHRM4, MAP4K4, RTN4RL1, SLK, CDH18, SORD, SCARB1, ATL2, IFRD1, GNG4, DGAT2, PRKCZ, RPS6KA4, HOMER1, P2RY12, FAM20C, ST18, PPP1R9B, PHYHIP, GDPD5, PRRT3, RNF130,
PDE8A, UNC5A, TTC3, ZNF208, SLFN11, FLNB, STXBP6, CD274, CHDH, SUN2, MRI1, SLIT1, TMEM165, CALML4, AGMO, ZFPM1, FLYWCH1, SLC19A3, PSD, RRAGD, RSAD2, TGFBR1, THBS2, ARPP21, CACNB2,
TMOD1, EVI2A, STARD10, USP28, CAST, SPRED1, IGSF8, FZD10, SPHKAP, SORCS3, SMAD3, NUB1, GNAI2, HDAC1, AJM1, ACCS, KRT222, RASD2, ZNRF1, GSG1L, ARHGAP9, BCKDHA, NCOA4, CDKL1, VEGFA,
NPTN, CHST1, SHB, CX3CL1, SLC9A5, KCTD16, PSD2, PDZD2, KCNH4, GRIK2, SCG5, RUNDC1, FABP7, MMP17, CBR3, SYT10, PCDHB5, HS6ST3, DZANK1, NTS, ALKBH8, WFS1, POMT1, PRKD3, BIN2,
PCYT1B, DOK4, TAGLN, MARCHF1, CROCC, H2AC8, WT1, LZTS1, SERTAD4, PGBD5, ANXA2R, LINGO3, GPR158, GABRA4, ABHD1, LRRTM1, SV2C, TNNT2, STRIP1, KCNA4, EPPK1, ZNF831, SEPTIN8, RAB40AL, RNF169,
CTSL, DUSP14, VAT1L, RAB6B, ART3, MEGF10, TJP2, PLS1, EFR3B, ADORA2A, RGS1, ITPKA, ABCA2, SMYD5, ACER3, FAM135B, MN1, COL3A1, LRRN3, H2BC6, BCL2A1, KCNJ16, NECAB2, CCL23, TGFB2,
CCL4L2, CRACDL, TLCD4, SH2D5, LRRC10B, WASHC2A, GADD45G, CTSV, MARK2, JAM2, STARD8, HTR1D, IL17RC, NOD2, BRINP3, THSD1, KIF17, PCDHB3, H2BC21, CAPRIN2, PCP2, ITGA5, GIPC2, CLVS1, LMTK2,
ACVR1C, RASGEF1B, DYNC1I2, SCG3, SCMH1, TUBA4A, NAT14, CELF1, PSAT1, NRGN, BUB3, PDE8B, GNA12, GPR155, MAFA, MYO6, PKNOX2, DCP2, LTK, CD28, FAM110B, TMEM132A, C1QA, RFTN1, MBOAT2,
PPP1R37, PTK2B, LTBP4, NPTX2, RUNX1T1, DAPK1, IPCEF1, TSPAN14, PTPRVP, PLK2, BMI1, BCR, SELL, SMAD4, CADM1, PNP, FAM163B, PPP2R5D, SLC13A3, MAPK8, CNIH2, CD69, SOCS2, MCF2L, SPIB,
FLRT3, PCSK6, ACACA, RAPGEF2, DUSP1, RENBP, RAPGEFL1, BLVRB, TMTC2, GLB1L, AVPI1, LIMD2, CYP2A13, PPP1R18, CBX8, ZNF182, RAP1GAP2, KDELR2, MAS1, AKT3, PDP1, PLEKHG3, ACAP3, ICAM5, GPRASP2,
SLC32A1, DOCK9, FNBP1L, CAMK2B, VPS35L, RIC8B, SH3BP5, IQGAP2, MYO5B, RASGEF1A, TONSL, IFIT3, ATP7A, TMEM200B, TESC, GASK1B, MOB3B, GPRIN3, PKD2, MTSS1, KCNQ5, ILRUN, TRBC2, PCBP4, PLD3,
PXDN, MINK1, PPP1CA, MAST3, PACS1, HECW2, PPP1R9A, GRIN2B, YWHAZ, TRB, BNIP2, RALGPS2, RASL10B, GRIA1, ADSS1, CCDC187, HIGD1B, RASGRP2, DUSP7, H2AC4, FGF1, RIN1, PLXNA2, FKBP11, ARHGAP33,
NAGLU, ARHGAP10, KCNQ2, NMNAT2, CYP2A7, FAM219A, CALM3, JCAD, AKAP11, GLIPR1, TBC1D8, BPGM, FGF14, ASPHD2, GRIA2, GABRD, ISG15, AFAP1, ATP10B, MTCL1, PLK5, ADARB1, CAMKV, ASPNAT, TIMP3,
IRF2BPL, NR1D1, CCDC92B, CCL15, PPP3R1, ITGA6, PGRMC2, CLEC4C, CIART, EPRS1, ATP2A2, FAF1, LRRC8D, PLAGL1, LRRC25, BMP4, SEPTIN4, KCNA1, NETO2, RGS2, NANOS1, ASB2, SORBS3, L3HYPDH, EGR3,
CCNO, CIT, ADD2, BANK1, TST, CD34, CCR6, PRKCQ, FBXL16, WDR6, FEZ2, MAOA, SLAMF6, SPATA1, FDFT1, SNX25, SPAG9, RBM12, GGA2, CDH9, PEG13, SAMD1, HSDL2, H2AC7, SIK2,
ANO3, SHOX2, GAPVD1, ENPP6, AMN1, SEPHS1, KCNJ4, GTPBP8, TNC, YJEFN3, CEBPA, SNX7, RABGAP1, LURAP1, DTNB, DCLK1, DGKZ, TSPYL5, TIAM2, FSTL4, PCP4, BAIAP2, PPARGC1B, ZNF367, PPP2R2A,
MTERF1, PLEKHH2, SRRM3, SLC35A3, SLA, PHC2, PDE7B, ZC3H12B, STRN, NOD1, SLC9A2, ZNF99, CNTNAP3, EDNRB, SUMF1, CAMKK1, ASIC1, GAREM2, TMEM121B, SLC22A3, TTYH2, KCNT1, FAT1, PTPRA, BMP7,
ERCC6, ANKRD50, HCST, PRKAG2, CNTNAP1, GRM5, ANKK1, GRIN2A, WNT5A, SYNE1, FAM181A, NDFIP2, SH3RF3, CYP39A1, KCNV1, PPP1R2B, ACY3, TMPRSS6, TPM2, RBM43, TBC1D20, PTPRC, BMP2, MBTPS1, SLC8A2,
PCP4L1, LRRC34, SPEG, RAP2B, LRRN1, N4BP1, CAP1, AHI1, ACVR1, TMEM125, LIN7B, EFNB2, CPNE9, TMEM176B, NHSL2, PCDHGA6, EFR3A, DERPC, PLEKHA5, CNTNAP3C, POGK, PPP1R16B, CHST8, MYH7B, TM7SF3,
SNW1, TNNI1, CNST, PCNP, SPINK8, WDR33, TLCD3A, RNASE6, INF2, RARB, ELAPOR1, FERMT3, CEP120, NAGK, CD300C, HACL2, IGSF3, APPBP2, NDC1, SNX4, ACE, PDE1B, PDE6B, JPH4, ERLIN1,
SACS, OGA, ARHGAP20, PDPK2P, INHBB, IL1B, ZFP30, CCM2, CACNA1E, IGFBP4, DLGAP2, GNAL, IPPK, BRINP2, ADAMTS3, ANKRD63, SLCO1A2, PPP2R2C, BAIAP3, LYPD6B, SPINT1, GPR132, MAN1B1, RMRP, TRAFD1,
KLRC4-KLRK1, CHN1, IL33, CCL4, DNAH1, SAMD8, LCAT, DOCK5, PCDH19, CCAR1, CREB3L2, DRC1, LIG1, NEXN, SPG7, REEP3, BCAR1, GRIK3, P4HA1, NPR2, DNAJC2, DOCK11, SMAGP, UBR5, DOCK1,
ARF3, IGF2, MTUS2, PER1, PLD1, DHRS3, C1QTNF4, CD22, CHRNA7, CHST11, DDN, LMO2, MPP1, RPS19, FDPS, RAB3IP, CLIP4, RGS7BP, HRK, CDKN1B, NRN1, SERPINE1, TSPAN15, PTPRF, MYH7,
RLBP1, SCCPDH, GPR42, NCAPG, KCNF1, SKIL, SH3PXD2A, GALNT18, MYO3B, KLRC2, CAPNS1, DDI2, ROR1, DNAJC7, PEDS1-UBE2V1, UPK1B, GIMAP6, LAMA2, CNTN2, PBXIP1, CHRAC1, PTS, TREX1, TENM2, ASS1,
TLN1, LDHA, ZSWIM6, PLXNB3, PTN, CDK5R2, TMEM158, ADCY5, ACBD5, SCUBE1, SBNO1, ZBTB7A, FRYL, SOCS7, EPHA8, LPCAT2, TPM1, LCP1, SNPH, CDK18, CPLX2, SPATS2, PCDHGA2, KIAA0825, MX2,
PAPLN, DAGLA, EPB41L2, PAQR4, PPP2R3A, RSPO1, KCNJ11, CCR2, KCTD1, DMKN, TGM1, CPOX, MORF4L2, HLA-DOA, PHACTR1, PKIG, ZMYND8, SLC35B2, PRRG1, ARHGEF15, GPR161, COL6A1, SLC8A3, ZNF91, XBP1,
ARMH4, PPP1R2P1, MAPK14, CYP46A1, CXCL13, VILL, CYP4F3, ADCY9, EGR4, PPP1R12C, KITLG, TMEM45A, EPB41L4B, SRPK1, NRG2, SPG11, GABRG1, ASPHD1, FBXO8, PTHLH, HSPB1, MCTP1, HMGCS1, PDE4B, PON2,
PTPRG, TIAM1, SHISA9, NLGN1, MYO1F, SRGAP1, ELMOD1, CNR1, NPTXR, PHF20, CCDC149, MLC1, TMEM132B, CAGE1, DNMT3A, NOMO3, MKRN2, LRRCC1, CLMP, H2BC4, ASF1A, NECAP2, ITIH3, MEG8, FAAH,
N4BP3, ANKS1B, STARD13, DRD2, ZFC3H1, PEA15, SH3BGRL3, JADE2, PTCD1, PHLDB1, KIF5C, RGS9, DLG2, CD96, ABCA8, AGFG2, NPTX1, ACTN1, PRKCI, GLCCI1, SGPL1, TCEAL9, LRRC4C, PPL, DIS3,
KLHL4, EDIL3, TEF, CYFIP2, VTI1B, KCNK13, PRPH, IFRD2, CACNG3, ADGRB2, COL19A1, BCL11B, CNKSR2, MTA3, ATP6V0A2, SRM, SIPA1L1, TCFL5, GPX6, DAXX, IER5, REEP5, UNC79, TBC1D12, NCDN,
CIMIP2C, PLPPR1, TFEB, SHISA7, CLDN11, GNB5, PITPNM3, DOCK3, TAL1, CNKSR3, ACTG1, OTUD7B, FOXG1, PTPN7, PTCHD1, APBA2, CACNG1, TANC1, INHBA, SCAMP1, BCHE, PRKCE, NCS1, CCL7, CTSS,
TTC19, ENC1, CRISPLD1, CERS6, SYTL2, MROH1, ATP2B2, GAS7, MS4A6A, ENPP1, ITGB1, SMARCD3, IGFBP6, TDRD6, RPS6KL1, CLASP2, SNX13, ERC2, CRB2, DNER, MAN2A1, SMPDL3A, ATP8B2, STX1B, KLHL2,
POLR2M, KLHL40, ARHGAP32, ADAMTS4, LPIN2, IVNS1ABP, IL6ST, KCNQ3, CPNE1, AP1AR, SLC11A1, GPR139, RIPK3, PENK, PLVAP, ILDR2, TMEM184B, PLEKHA6, GJB1, RAD54B, WIPF3, VWA5B2, PLEKHB1, ABCA7, ONECUT2,
ELK3, PCDH11X, ZNF365, CACNA1I, IL34, ONECUT1, DEK, NADK2, NCAM1, ABI3BP, CYP4F11, TMEM117, MSI2, KSR2, PCDH17, ZNF107, DEPP1, ATP11A, PRR5L, IGSF9B, SLC16A3, GJC2, PTPDC1, DGKH, H2BC10,
ZMAT4, BHLHE22, DHCR24, CD48, GPCPD1, INPP5J, LAPTM5, PCDH10, SLC9A1, KCNJ2, SOCS5, CNTNAP5, PIK3C2B, INKA2, FUCA1, RHOBTB2, RNF8, KAZN, VANGL2, FGFR2, ITGAM, CACNG4, SNCA, PIGN, TRERF1,
STK26, OGFR, HBD, FSBP, PCDHGB2, TTN, PWWP2B, NID1, BMPR1B, HAVCR2, QTMAN, PDE2A, SYNDIG1, CHRFAM7A, MEIS2, SLC25A22, CAMKK2, UBE2L6, SYNPO, IGSF9, TRIM17, DOCK4, SLC25A18, PRMT8, PTGS1,
FRMD6, GRIPAP1, INPP4A, LYNX1-SLURP2, PYHIN1, MRTFB, ACTN2, JAML, ADRA2C, REM2, KLF16, ZNF382, LDLRAD4, S100B, A4GALT, SYT9, PAQR9, ZBTB17, KLF9, COL11A1, ID4, CHRM1, ACOT7, WSCD1, KRT10,
CHPT1, CRTC1, OSBPL5, RERG, SEC61A2, PHEX, MINDY2, SLC1A1, PAK6, NCKAP1, DRC11, COMMD3-BMI1, ISL1, NOMO2, GZF1, CAMK1G, KIF16B, SH3RF2, YPEL2, HSD17B4, TCTN1, CTXN1, RGS14, FOXO1, CA11,
H2BC7, ME2, NKD1, TXNIP, DIAPH2, TUBB6, WNT8B, EPHB2, MXD1, FBLN5, UPB1, SRF, THSD7A, TOMM70, MYH10, GNL1, LRTM2, TSC22D1, PCDHGA8, SSBP3, PRKCB, ACY1, USP18, ABI2, ZNF729,
SLIT2, DCX, PDE10A, GALNT17, SFN, TMEM144, SHANK3, RBFOX1, STMN1, GCNT2, ARHGEF9, NOMO1, RCAN1, TNIK, COL9A2, RYR3, AFF3, PTAFR, SLMAP, IPO8, H3C14, MGAT5B, TP53I11, CLEC12A, MS4A6E,
GFOD1, TIMP2, SSPOP, NRBP2, PKP3, PLCH2, MYZAP, UBTF, KCNAB1, KLRK1, MAPK1, CD3D, DAB2IP, LIMD1, MAPRE1, INSIG1, ARHGEF2, RFTN2, MIF4GD, GPLD1, PAQR7, JOSD1, MEF2D, PAPSS1, DPF1,
CDC7, OSBP2, SGK1, FES, MAGED2, OTULINL, CCP110, JAG1, LRRC32, CD24, GTF3C6, PFKM, TYW5, EOMES, OBSCN, NFKBIZ, SYNDIG1L, THEM6, HADHA, HTR2A, KCNH7, INSYN1, FAM184B, PLEKHG5
